Cell-essential genes in NCI-H716
Homo sapiens, BioGRID ORCS

To identify gene hits at an FDR < 0.05, ORCS estimated FDRs for the CERES Avana dataset using customized gold-standard positive and negative sets of genes. The custom positive set included genes essential in at least 90% of cell lines in both the CERES Avana dataset (PMID:29083409) and the 10 lines included in Bertomeu et al. (PMID:29038160). The custom negative set included genes essential in zero cell lines from one of the two datasets and in <=10% of the other dataset.

Cells: NCI-H716 (Cecum Cancer Cell Line)
Setup: Timecourse, 21 Days
Phenotype: cell proliferation
Library: Avana (CRISPRn, knockout, Cas9)
Format: Pool, negative selection
Genes scored: 17670
Analysis: CERES
Hit criterion: Score.2 (FDR) < 0.05
Study: Meyers RM (2017), PMID 29083409

Hits (1600):
POLR2L, PSMB3, PUF60, SARS1, SNRPD1, RAN, PSMD14, EEF2, PRPF19, KPNB1, CDC45, RUVBL1, PSMA6, KIF11, CHAF1B, TBC1D3C, ANKLE2, PHF5A, POLR2I, PSMD7, RRM2, DONSON, SMU1, PCNA, GINS2,
RBM22, RPL12, SRSF2, SNRNP200, U2AF1, HSPA9, SNRPF, DDB1, SNRPB, MTBP, HNRNPK, CDC20, XAB2, POLR2A, SS18L2, RUVBL2, RPS11, COPG1, GRB2, RNGTT, RRM1, SF3B4, POLR2D, CDC27, EIF2S1,
TARS1, VCP, ATP6V0C, MED30, SRSF3, SF3A1, EIF3A, PRPF8, CDC123, PSMB4, RACK1, LUC7L3, CDC23, YARS1, ETF1, SF1, PMPCA, PSMA1, WDR1, LSM2, YRDC, EIF4A1, WEE1, COPB1, CLTC,
POLR2J, RPL23, AARS1, TXNL4A, PSMA3, INTS5, PDRG1, CCT3, COPB2, INTS11, ATP6V1B2, RPL4, UBTF, PSMB5, ANAPC2, SF3A2, PSMA5, PRELID1, POLR3A, POLR2B, CLP1, SLU7, CHMP6, RPL14, CDC7,
RPS20, RSL24D1, SPC24, SNRPE, POLR2E, WDR55, MASTL, EIF2B3, CDC16, CNOT3, SF3B3, UBL5, RPS6, CDC5L, NARS1, POLE, DNAJC17, DBR1, HAUS1, U2AF2, DTYMK, TRAPPC8, MED11, RPL7, TRAPPC1,
PRC1, WNK1, LRR1, SNRPD2, SUPT6H, DHX37, PRKRA, SBDS, SAP30BP, MMS22L, RPL9, EIF3G, RBM8A, RPL27, ANAPC11, XRCC6, RPL18, RPL3, TONSL, TUBB, BUB1B, SEC13, CSNK2B, YJU2, TRNT1,
FARSB, RPS29, RPL37, CHD4, WDR43, RPS16, TBC1D3H, NCBP2, PSMD4, RPL19, RPA1, DHX15, DYNC1H1, GRPEL1, ZNHIT2, COPA, ATP2A2, EIF4A3, TANGO6, TRAPPC4, SNRPA1, CARS1, SNRPG, PSMD6, CFAP298,
PSMA2, PSMD13, SEC61A1, CAPZB, FAU, POLR3H, TRAPPC3, RPL24, PRIM1, SRSF7, EIF2B2, UTP15, ZMAT2, PAFAH1B1, MAD2L2, NUDT21, VPS25, DTL, ISY1, CDK1, PSMC5, RPL8, DHX8, ZPR1, BUD31,
PPP2R1A, YARS2, UFD1, CRNKL1, NSF, POLR2G, MARS1, WDR82, POLD3, CHEK1, TRMT112, POLA2, RPL32, CLNS1A, CENATAC, MAK16, POLR1A, SSU72, EIF3CL, CTCF, NUF2, CWC22, RNPC3, ISCU, EIF1AD,
BRF2, PSMB6, PSMA7, SSRP1, TIMELESS, CHMP2A, XPO1, GPN1, HYOU1, RAD21, BUB3, DDX49, RFC2, NUTF2, CKAP5, POLE2, RPL11, IARS1, MTREX, RCC1, TOP2A, ATP6V0B, POLR1C, IK, PPWD1,
PPP1R8, CCND1, DDX41, USP36, HSPA5, PSMC3, GUK1, SF3B5, RPS19, SNW1, ECD, ORC6, GTF2B, MCM2, PRPF6, GEMIN5, STX5, PRPF31, URB1, CHAF1A, KARS1, FOXD4, PLK1, TAF6, CCT2,
PSMA4, SNU13, WDR74, USP5, MVK, SYS1, RPL10A, RPL31, SBNO1, DDX42, SPOUT1, ZNF830, PFDN2, TSR1, CDK7, TRAPPC11, ALG11, BCL2L1, ANAPC4, GPN2, RPAP1, BIRC5, EXOSC4, SMC3, RPS9,
PSMB2, UXS1, SUPT5H, GAPDH, RPS24, ARCN1, DYNLRB1, PCF11, FBL, NOP56, NUP93, DHDDS, DUT, MCM3AP, EIF3E, ECT2, RNMT, TAF1C, CDCA8, NMNAT1, NUP85, NACA, NEDD8, QARS1, PSMD1,
LONP1, INTS3, COPS6, MCM5, NOP2, TRRAP, POLR3B, PMF1, HSPE1, CENPW, NRBP1, SFPQ, INCENP, ATP6V1A, PPP1R12A, GTPBP4, SPC25, COPS5, GINS1, TRIAP1, RPS8, PI4KA, SRP54, MTOR, RPS12,
RBMXL1, RFC3, EIF5, PPP1R15B, RPL7A, VPS41, HARS1, POLD1, COPS3, WBP11, TXN, RABGGTA, ATP6V1F, PSMD11, ELOB, IFITM3, GTF2A2, TOMM22, PPP1R10, WDR18, RACGAP1, NXF1, CHERP, SNAPC3, MRPL21,
RPS18, CDC6, BORA, HNRNPM, RPS17, PRPF38B, BYSL, ARL2, MED22, HAUS5, UTP4, RPL26, PRPF38A, ATOH1, IARS2, SNRPC, NCBP1, BUD23, OSGEP, RRP12, NVL, ESPL1, MED17, TUT1, PRELID3B,
NUDC, RPN1, ERH, TUBGCP2, RBBP5, CDK9, SCAP, NIP7, DDX10, DDX54, YKT6, MIS18A, MRPS21, SLC39A7, SAE1, RPS15A, LTO1, IFITM2, SNAPC5, DHX33, ATP1A1, RMP64, PWP2, TMED7, RPL37A,
SRP72, AURKA, TPX2, SNAPC2, UTP20, TICRR, EXOSC3, KANSL3, KIF23, RPS13, NDC80, UBR4, RPLP2, RPL17, PABPN1, COPS8, LSM8, H3C15, VARS1, UPF1, TOMM40, GINS4, RPLP0, POLR2C, DPAGT1,
MRPL33, TAF5, POP5, ELP3, RPS14, NELFB, NCAPG, MED8, CCT4, JAZF1, PDCD11, BMS1, HMGCS1, NOC3L, CDT1, IPO13, SNRPD3, TCP1, RPS25, MRPS23, POLR3K, TTC27, NOP58, CCT5, PCBP2,
CRCP, MCM7, LSM3, SDE2, COPZ1, GSPT1, RCL1, RPS27A, AP2M1, ANKRD20A2P, INTS1, PRMT1, RPL18A, CPSF4, PSMD3, SUPV3L1, CPSF1, TICAM2, H2BC11, COPE, PAM16, GINS3, SNRNP70, CHCHD4, SYMPK,
YBX1, BRD4, ACTR2, NUP43, CHMP5, EIF2B1, NUP133, GPN3, SART1, HSPD1, PAXBP1, U2SURP, CTDP1, SF3B2, MYC, SMC2, THOC7, CPSF2, UBE2I, RPL35, LETM1, DDX47, DYNC1I2, IMP4, SRSF11,
TINF2, POLR2F, ELP5, INTS9, RPA3, CCDC86, COPS4, CACTIN, TOPBP1, PELP1, CMPK1, MED1, CNIH4, UBA2, WARS1, CENPK, RPL5, RBBP6, WDR5, FCF1, UQCRH, POTEG, GGPS1, ANAPC13, RPS3,
EXOSC8, INTS4, TTC1, RABGGTB, TSPYL5, CDC37, GOSR2, CHCHD1, PRPF3, RAD51, GPS1, TMEM258, ST20-MTHFS, LSM7, PSMC6, RARS2, EIF3M, PAF1, ZBTB11, EMC3, CCNA2, WDR75, ZMAT5, BANF1, MICOS10,
NEDD1, PDCD2, RGPD6, PSMC1, CIAO3, NOP14, MCM6, CHORDC1, NOB1, NFS1, POLR1E, SRRM1, CENPN, RPS2, THOC5, MCM4, PPP1R11, TFRC, SLC7A6OS, EFTUD2, TRAPPC5, SMG5, PSMD2, POLR2K, NOP16,
SAP18, KCMF1, AURKB, RBM17, EIF3B, TRAIP, TAF7, GBF1, PGS1, SF3A3, SRSF1, PABPC1, RBBP4, EEF1G, DDX23, RPP21, UTP3, NPLOC4, KRI1, ZNF207, RAD9A, PFN1, EXOSC2, ATP6V1E1, RPS3A,
NOL9, PKMYT1, HMGN2, ELP1, DNM1L, TAMM41, SYF2, ELP6, SMARCB1, SUPT16H, RPS15, GNL2, RBM14, SRSF10, SNRNP25, PPP2CA, HNRNPH1, SNRNP27, PPP4C, MED19, UBE2M, DCTN6, CSE1L, AFG3L2, CDCA5,
EIF3I, MED7, GTF2E1, RAB6A, HAUS6, NUS1, VPS28, TOP3A, EEF1B2, HLA-C, EIF3H, RAD51D, ESF1, NOL10, NDUFS5, EEF1A1, SMG6, ABCF1, CEP43, EPRS1, DAD1, GET3, MRPS6, MRPS11, ANAPC1,
PPIL2, FMC1-LUC7L2, MRPL16, PSMC4, ARMC7, PHB2, ACTL6A, RANGAP1, HNRNPC, PSMG4, TUBG1, NSA2, ADSL, RPS28, NLE1, MRPL27, RPL15, POLR1B, VIRMA, UBAP1, EXOSC6, TXNL4B, CCT8, MFAP1, KRABD5,
NRDE2, RABIF, URI1, RSL1D1, MAU2, NIFK, RPLP1, PES1, PSMD12, DNAJC8, RPA2, PDAP1, AQR, NUP62, PREB, RPL23A, PPP1R7, SDHD, TIMM10, RPS23, TBCD, GLE1, MAT2A, NOS1AP, TSG101,
RBM25, RTCB, NAA15, MRPL45, RPL36AL, SMN2, MDN1, CDK11A, CDC40, TAF6L, ACTR8, MRPL10, AIRIM, DDX56, FASTKD5, HMGCR, TNNT2, RIOK2, AHCYL1, SNIP1, RBM19, TBCC, PYM1, XRCC3, CCDC174,
MRPS26, HNRNPL, KIN, LRRC37A3, SMNDC1, THAP1, CYC1, NPAT, MED18, DDX11, MOG, ATP5F1B, ILF3, HARS2, GARS1, CFL1, SENP6, EIF3D, SDC1, ESS2, GALP, SART3, PPP1R2, SHQ1, SACM1L,
FIP1L1, RPL6, WDR77, NMD3, MED4, RFC5, RBM39, ANAPC5, STRAP, MRPS14, KAT5, OR4F4, PMPCB, NAE1, XRN2, POLR3F, ZNF492, FAM133B, SEH1L, PHB1, NUP214, IMP3, SNRPB2, RPL27A, TARS2,
NAA50, NBPF3, TMX2, PCBP1, UBE2N, TAF8, SNRNP35, MRPL57, PPARGC1B, TFIP11, LSM4, DDX55, EIF4G2, RRS1, TBCB, SMG1, AQP7, SOD1, CIAO1, PYROXD1, RPP14, NCAPG2, ARIH1, SNF8, PPY,
EIF1, TNPO3, NUP205, SIN3A, GTF2H4, TSEN2, SON, FAM86B1, RIC1, SFSWAP, EP400, NDUFB4, CLASRP, EIF3F, CAP1, VHL, TIMM44, HDAC3, COX5B, MRPS16, YJU2B, GET1, GMPS, LCE1C, SF3B1,
ALDOA, LARS1, MFN2, UBE2C, NCAPD3, VPS18, NOC4L, AGAP6, STX18, COX15, NOP53, RPAP2, WDR3, OSTC, NUP88, VPS51, MRPL2, MEPCE, MRPL49, AP2S1, DHFR, MRPL15, THOC1, FAF2, RPP40,
SURF6, RNF14, NOL12, COA7, BOP1, LINC03124, EIF4E, ATP5ME, NAT10, SGO1, MVD, EXOSC10, OLFML3, EIF4G1, CPSF3, MIS18BP1, CNOT2, VMP1, NOL6, PWP1, ZNF559, H2BC13, COG3, PFDN6, UBA3,
RRN3, IPO11, CXCL14, MRPL4, TPT1, NOTCH2NLA, CEP131, AHCTF1, RAD17, WDR12, DARS1, ROMO1, CDC73, PNPT1, RTF1, MRPL39, DDX46, PTCD3, CSTF3, ZNF816-ZNF321P, TMED2, RAE1, MRPL41, CRLS1, SRP68,
VPS33A, SUMO2, CDC42, DOHH, DCTN5, PSME1, FPGS, PLK4, DBF4, HMGA1, SPDL1, EIF2B5, GFM1, SRFBP1, PRPF4, PCID2, EFL1, SPCS2, ZNG1B, POLR2H, RIOK1, GTF2F2, COP1, EFR3A, RNH1,
ALG2, TERF1, KRAS, UBE2L3, PSMB7, AHCY, TIMM13, CYCS, HAMP, DHX16, MYBL2, GRWD1, CSTF1, H2BC6, DDX27, MRPL18, MARS2, CIAPIN1, COX7C, UPF2, RPN2, RANBP2, NOL8, RPP30, PTPN23,
SRP14, MRPL14, MYO1H, SLC39A5, WDHD1, MRPS25, EIF2B4, INTS8, TPR, H2AC8, NCKAP1, INTS2, SDHAF2, TTI1, RBM28, VMA12, PGD, PSMD8, OR7A17, PLRG1, KAT8, NOP10, DHX9, VPS13D, TTK,
DENR, NFYC, NDUFA11, GTF2E2, TPP2, PPME1, DAP3, PTPN11, MED26, RPAIN, UQCRFS1, RPL34, RPF2, ACIN1, SEC61G, MRPL13, XPO5, PNN, PAK1IP1, ZNF468, RPS5, MRPS22, ZC3H18, KIF18A, RNPS1,
UBA5, GEMIN7, MRPS2, FEN1, CDAN1, MED6, ATP6V1G1, RTKN, CCDC78, CTNNBL1, GNB1L, AAMP, CENPH, SKP1, OTOP1, PPAN, WBP1, EMC7, MOCS3, SRBD1, SARNP, EIF4B, BCL2L2, POLD2, KLC2,
MRPL34, CCT6A, ORC1, WDR70, VARS2, MRPS10, BRIX1, PIK3C3, RBM42, TEN1, BRF1, METTL16, GPAT2, TSEN54, CHMP1A, MRTO4, PPIL1, ATP6V1C1, MED28, RBBP8, NUP160, NAMPT, RPS27, MRPL43, ARF1,
EWSR1, TERF2, UBC, GOLGA8K, PRMT5, TUBB8, DDX24, SCD, PRRC2A, NCAPD2, UQCR10, INTS7, WBP1L, UQCRC2, CFAP20, RAD51C, LYRM4, RPL38, TIMM23, OGFR, PELO, ATP5MF, GGTLC2, RPL13, NELFE,
INS, DDX5, HYPK, H2BC14, GEMIN6, COX10, MNAT1, FABP5, COX5A, HECTD1, GSDMA, SLC35B1, PPP6C, NUDT4, OR10C1, SF3B6, MRPS27, STARD7, UROD, MRPL12, WDR46, DDX19B, GAK, NOP9, LENG8,
OR1D2, NHP2, NELFA, ABCE1, KRTAP5-7, SNAPC1, EXOSC5, CYS1, UBA52, OR5K2, MED21, NMT1, EGLN2, ARGFX, MRPS5, FAM25G, TFDP1, SDHC, SGF29, PCYT1A, CDK4, FARS2, ERVW-1, NFYB, IPO7,
SUGT1, GSTT2B, CPSF6, CDK6, KRR1, PKM, NFKBIE, GLTPD2, CDC26, ARRB1, HS6ST1, GOLGA6A, SCFD1, MTPAP, ALG1L1P, LSM6, SASS6, TMEM132A, SARS2, SLC9B1, DERL2, SRF, CDK2, NCAPH2, LAMTOR2,
TIPIN, TMA16, DSN1, WDR7, AFG2B, BCLAF1, UTP18, H2AC12, TUBGCP5, MRPS12, NUMA1, MCM3, TMED8, COX6C, MRPS31, RPL36, SEC16A, MRPL53, LRPPRC, PHAX, MAD2L1, ATF4, 729574, CUL2, ARGLU1,
OVOL2, NHLRC2, MLST8, ELAC2, MRPL3, RCOR1, DNAJC11, PSMB1, METTL14, CAMLG, SLC16A5, NDUFB6, WTAP, ABT1, CFB, BAP1, NUCB1, PSMG3, MIB1, DDX18, PPRC1, ARPC4, TMEM184A, COQ4, ALG14,
EXOSC7, CCNH, ZNF676, MRPL23, HMGB1, SLC2A1, URM1, SLC4A7, PFAS, KTI12, GFER, CMTR1, TOMM20, RPL17-C18orf32, XRCC2, NUP107, DRAP1, MCMBP, EBNA1BP2, BANP, MTRNR2L8, GTF2H1, WDR24, NDOR1, MRPL32,
RBM48, ELL, CPNE7, DPH3, GPR137, RSRC2, PPIE, OR2T3, PSD4, MRPL17, CEP192, DPPA5, RBM33, CUL1, ATP5F1E, COX17, SMARCE1, ZNF284, RGS3, ALYREF, RBAK-RBAKDN, BTAF1, NDUFB3, COG2, ZNHIT6,
PRORP, YPEL5, RBM5, LTV1, RPS7, RFK, ZNF253, ARPC3, PTBP1, GTF2A1, TGS1, ANAPC15, DYNLL1, TRPV3, GOLGA6L6, HIRA, C9orf78, RRP7A, IYD, SPATA31A6, CLPB, FRG2, TTI2, RPL7L1, SPAG5,
SSBP3, KIF20A, FARSA, SPDYE1, ZC3H8, EIF5A, ARFRP1, TAF2, NOC2L, DET1, RFT1, BTBD9, SET, TADA3, USPL1, VMA22, ZNG1C, ZNF574, LRRC37B, DNAJC9, GTF3A, RPSA, THAP12, RTTN, INTS14,
ASH2L, RFC4, AARS2, MICOS13, CDIPT, NPM1, HAUS4, THOC3, NDUFA6, DARS2, CNN2, SYVN1, RCC1L, PRPF40A, OR7A10, DHPS, C1QTNF4, H2AX, H2BC4, SHLD1, UFM1, ETFB, SRPRA, ATR, TUBA1C,
MRPS18B, TLN1, TSLIG3B, FOXM1, YWHAZ, CDH5, KRTAP4-2, XRCC5, NDUFA8, ARF4, SNAPC4, TRNP1, GGTLC1, HEATR1, ATP5PO, ACSL3, DIS3, POP1, ANKRD11, POLRMT, DPPA2, TCOF1, COASY, MRPL55, TSEN34,
MTRNR2L1, GJA3, TUBGCP4, KCNA10, MBNL1, ITGB7, MPHOSPH10, PSMC2, LCN10, MRPS7, MED9, CCNB1, RTF2, AKIRIN2, ACO2, FEM1A, KRTDAP, NUCLEOLIN, CDC42SE1, UTP25, BCAR1, CCNL1, DMAP1, GPR17, SLC3A2,
INTS15, ANGEL1, PTPA, MTSS1, ACTR6, BHMT2, SKA3, CRIPTO, TAF5L, SDHB, NPEPPS, THG1L, MED29, RGP1, PRR22, KRT10, ISG20L2, MRGBP, EARS2, TUBGCP3, GUCA2A, H2BC10, KCNJ4, TFAM, C20orf96,
GMPPB, UBE2H, NSL1, HNRNPR, KBTBD2, CENPT, PPIL4, YAE1, RPTOR, IRS2, POLR3C, NDUFB8, AFG2A, MCTP1, NCAPH, RREB1, TFB2M, SLC25A10, EMC1, PLA2G10, DSCR4, POLR3E, EPN3, RRP1, RMI1,
GTF2I, PPA1, DDX20, MANF, COA5, PNISR, GART, HSF1, AATF, ELOC, CBX1, UBXN4, ASPM, SRCAP, OR1J4, TNNT1, PTCD1, CEP68, REV1, SMC4, REV3L, MED10, FAM32A, STIMATE-MUSTN1, ACTR10,
NRF1, HECTD2, MRPL35, MYT1L, USP39, HNRNPU, ZSCAN20, KRTAP15-1, THAP11, PIK3CA, DDX51, ZNF236, ERCC3, CWF19L2, PROCA1, ATP5F1A, DDOST, CIT, GRSF1, PGAM1, RNF8, FZR1, MYADM, DCAF6, CHMP4B,
LAMTOR4, HNF1A, PPM1E, PDE4DIP, POU5F1B, DLG1, PPAT, RRP15, SPRTN, BIRC6, CMPK2, SYT15, TMSB10, ASH1L, DHODH, ODAD1, EIF2S2, HSCB, SRP19, FGF10, TFAP2C, LARS2, NUTM2A, NPIPA5, NDUFB5,
DRG1, NDUFA9, TREML2, EEF2KMT, BCL9, NDUFA10, HINFP, ZNF442, SNUPN, NUMBL, TSSK4, CAND1, MRPS34, IGSF5, TARDBP, EIF6, KCNC3, TBCA, TUBA3D, SPATA31G1, RUMY2, MRPS24, CACNB3, ALG1, NOLC1,
TBL3, SLC7A5, PPIA, VTI1B, ATP5PB, PET117, ZNF33B, HSPA8, SH3GL1, C19orf25, TRPM7, VPS37A, MED20, RRAGA, PTPMT1, CYP4F11, COPS2, PNKP, PEDS1-UBE2V1, AGAP5, SNRNP40, PFDN1, DNM2, H1-4, CENPC,
UQCRC1, HSPE1-MOB4, CCAR1, OR1E2, TEDC1, HAUS3, BDP1, NDUFS1, NUP153, WSB2, H2BC3, MTRNR2L6, RNF168, URB2, NDE1, MKRN1, METTL17, THOC6, PRR30, CUL7, TUBA1A, OR6F1, MRPL51, GNL3, NBEAL1
